BA-15-VE07_0.01uM
Homo sapiens, Harmonizome dataset NIBR DRUG-seq U2OS MoA Box Gene Expression Profiles

Dose=0.01uM, SB 216763, Glycogen Synthase Kinase 3 (GSK-3) Inhibitors targeting GSK3A (Novartis, 176158)

Link: https://pubchem.ncbi.nlm.nih.gov/compound/176158
Set type: drug perturbation
Association: gene-drug perturbation associations by differential expression of gene following drug perturbation
Measurement: gene expression by RNA-seq

Increased expression (1):
PPDPF
